Organism: Homo sapiens
Source: Enrichr library RummaGEO DrugPerturbations 2025
Set type: genes differentially expressed after treatment with a drug or compound
Resource: https://rummageo.com/

Up-regulated or higher (1126):
AAK1 ABCA13 ABCB10 ABCC1 ABCC3 ABCC9 ACOT13 ACTR6 ACVR1 ACVR2B ACYP1 ADAM17 ADAM9 ADAMTS3 ADCY1 ADCY10 ADD2 ADD3 ADGRB3 ADGRF3 ADGRV1 ADM2 AFDN AFF1 AFG2A
AGBL3 AGK AGO1 AGO2 AGO3 AGTPBP1 AIFM2 AK5 AK6 AKAP9 AKIRIN2 AKR1C1 AKR1C2 AKR1E2 ALDH1L2 ALKBH6 ALMS1 AMMECR1 ANGEL2 ANGPT1 ANGPTL8 ANK3 ANKH ANKRD11 ANKRD18B
ANKRD33B ANKRD34A ANKRD50 ANKRD55 ANO6 AOPEP AP2B1 AP3M2 AP4B1 APBA1 APOH APOL1 APOL2 APPL1 AQP10 ARFRP1 ARHGAP19 ARHGAP42 ARHGEF12 ARID1A ARID5B ARK2N ARL13B ARL17B ARL4A
ARMC3 ARMH1 ARMH4 ARPC5L ARRDC3 ARRDC4 ARTN ASAH2B ASAP1 ASAP2 ASCC3 ASF1A ASH1L ASNS ASPH ASPM ATAD1 ATAD2 ATAD2B ATF3 ATF7 ATG2B ATM ATP11B ATP11C
ATP2B1 ATP2C1 ATP6V1B2 ATP7A ATP9B ATPSCKMT ATXN2 ATXN7 AUH B3GALT9 B3GNT5 B4GALNT1 BACH2 BAG1 BANP BARD1 BAZ2B BBS5 BBX BCAN BCAR3 BCL11B BCL2L2 BCS1L BEND6
BICD1 BKGD BLTP3A BLZF1 BMPR1A BOLA3 BORA BRD4 BSDC1 BTRC BUB1B C10orf53 C10orf88 C11orf71 C1GALT1C1L C1orf216 C20orf203 C2CD3 C2orf15 C2orf76 C4orf33 C5orf34 C6orf132 C6orf52 CA13
CAB39 CAB39L CARS1 CASP10 CAST CASTOR2 CBR4 CBX5 CCAR1 CCDC71L CCDC77 CCDC9 CCNB1 CCND2 CD2AP CD36 CDC42BPA CDC7 CDCA2 CDCA8 CDK5RAP2 CDK6 CDKAL1 CEBPB CECR2
CELA3B CELF1 CENPC CENPE CENPF CENPK CENPO CENPW CEP120 CEP128 CEP290 CEP350 CEP44 CEP85 CETN3 CFAP69 CHAC1 CHD1 CHD3 CHD7 CHD9 CHEK1 CIBAR2 CIMAP1B CKAP2L
CLASP1 CLCC1 CLDN12 CLDND1 CLDND2 CLIC2 CLIP1 CLOCK CLTC CMAS CMC4 CMTM4 CMTM7 CMTR1 CNBD2 CNKSR3 CNOT1 CNOT6 CNTRL COASY COL6A5 COX20 CPEB4 CR1L CREB3L2
CRIM1 CRISP2 CSMD1 CSNK2A3 CSPP1 CSTF3 CT45A8 CTNND1 CTSC CTSL CWC27 CXCL2 CXCL3 CXCL8 CXCR6 CXorf58 CYB561D1 CYP4F3 DAAM1 DAB2 DAPP1 DBT DCP1A DCP2 DCPS
DDHD2 DDIT4 DDX39B DDX6 DENND2B DENND4A DEPDC1 DEPDC5 DET1 DGKD DHFR2 DHX15 DHX34 DICER1 DLGAP5 DMD DMXL1 DMXL2 DNA2 DNAAF3 DNAAF9 DNAH14 DNAI4 DNAJB4 DNAJC13
DNAJC19 DNAJC21 DNAJC6 DOCK7 DOP1A DSC3 DSCAM DST DUS4L DYNLT2 DYNLT2B E2F8 ECPAS ECT2 EDEM3 EEF1AKMT2 EGF EID2B EID3 EIF1B EIF5B ELAC1 EML5 EMSY EPB41L2
EPG5 EPHA5 EPM2AIP1 EPRS1 ERC1 EREG ERI1 ERMAP ERMARD ERN1 ERVH48-1 ESPL1 ESR2 ETV1 ETV5 EXPH5 EYA3 EZH2 F2RL2 FABP5 FAM110D FAM120A FAM120B FAM184A FAM185A
FAM186B FAM20B FAM219A FAM221B FAM241A FAM47E-STBD1 FANCC FARSB FBXL13 FBXL2 FBXL20 FBXO3 FBXO30 FCF1 FCGR3B FECH FGD6 FGF13 FILIP1L FKTN FN1 FNDC3A FOXR1 FRA10AC1 FRMD5
FRRS1 FRYL FTH1 FTO FUBP1 FUS FUT1 FXR2 FYCO1 FYN G2E3 GABARAPL1 GABPB2 GABRA2 GABRG1 GADD45A GAS2L3 GASK1A GATD1 GCLC GCLM GDAP1 GDAP2 GDF9 GDI1
GDPD1 GFM1 GFPT1 GGACT GJA4 GJB3 GLMN GLS2 GNAL GNAQ GNL3L GOLGA2 GON4L GPAT3 GPATCH2L GPC1 GPCPD1 GPNMB GPR107 GPR137C GPR55 GPR63 GPSM2 GPT2 GRPEL2
GSR GTF2H2 GUF1 GULP1 GXYLT1 GYPB GYPE H2AC11 H2AC6 H2BC11 H2BC12 H2BC13 H2BC17 H2BC21 H2BC26 H2BC4 H2BC9 H3-7 H3C7 HADH HAPSTR1 HARS1 HBA1 HBA2 HBE1
HBZ HDAC4 HEATR1 HECW2 HELB HFE HGSNAT HID1 HIKESHI HINT3 HIPK2 HJURP HLCS HMBOX1 HMCN1 HMGB2 HMGB3 HMOX1 HNRNPA2B1 HNRNPM HNRNPR HNRNPU HPD HS3ST3A1 HS3ST3B1
HTRA3 IDE IER5 IFNK IGF1 IGF2BP1 IGF2BP3 IGF2R IGHMBP2 IGSF10 IKBKG IKZF4 IL10RA IL15 IL1A IL1B IL1R1 IL6 ILF3 IMMP1L IMPACT INCENP IQGAP2 IRAK1BP1 IRGQ
ITGAV ITIH6 ITPR1 ITPR2 ITPRIP JADE1 JMJD1C JOSD2 KANSL1 KAT2B KATNAL1 KBTBD8 KCNJ16 KCNT2 KCNV1 KCTD3 KCTD7 KCTD9 KDM4A KDM6A KDM6B KDM7A KEL KIAA0232 KIAA0319
KIAA0586 KIF13A KIF14 KIF15 KIF18A KIF18B KIF19 KIF1B KIF20A KIF20B KIF21A KIF2A KIF4A KIF5A KITLG KLF10 KLHDC10 KMT2A KMT2C KMT5A KNL1 KPNA1 KRABD4 KRT10 KSR1
L2HGDH LAMB1 LANCL1 LARP1 LARP4 LCLAT1 LCOR LCORL LDHD LEF1 LEPROT LINGO2 LINS1 LMLN LMNB1 LONP1 LONRF2 LPIN1 LRP12 LRP6 LRP8 LRRC27 LRRC57 LRRC8D LRRIQ3
LTBP1 LYPLAL1 LYRM7 MAB21L3 MAFG MAGI2 MAGOHB MAML2 MAP1B MAP3K8 MAP4K3 MAPKAPK5 MARS1 MBNL2 MBOAT2 MBTPS2 MCCC2 MCF2L2 MCM5 MDM2 MDM4 MED12 MED7 MEIS2 METAP1
METTL22 METTL4 MFSD11 MFSD6 MGAT5 MGST1 MICOS10 MIPEP MKI67 MLH3 MLLT11 MMS22L MORC2 MPHOSPH6 MPHOSPH9 MPZ MPZL3 MRLN MRPL13 MRPS10 MRPS9 MTBP MTHFD1L MTHFD2L MTMR10
MTMR9 MTURN MUCL3 MYADML2 MYC MYCBP MYH14 MYO18A MYT1 NAALADL2 NALF1 NAP1L2 NAP1L5 NAPEPLD NAPSA NAT10 NBEAL1 NCAM2 NCAPG NCKAP1 NCOA1 NCOA7 NCR3LG1 NDC80 NDUFA5
NDUFAB1 NDUFAF4 NDUFAF5 NDUFB3 NEDD4L NEK1 NELFCD NEU3 NF1 NFIA NFIB NFKB1 NFYB NHLRC2 NHS NIPBL NLK NLN NLRP1 NOC2L NOL6 NOL9 NOPCHAP1 NOTCH2NLB NPC1
NPRL3 NQO1 NQO2 NR2F2 NR6A1 NRCAM NRDC NRP2 NSRP1 NSUN3 NSUN6 NT5DC3 NTN1 NUDT16 NUDT6 NUF2 NUP107 NUP153 NUP160 NUTM2G OCRL ODR4 OR10AD1 OR10H1 OR10Z1
OR2C3 OR52A5 OR5A1 OR7C1 OR8D1 OSBPL3 OSBPL6 OSGIN1 OTUD6A OTUD6B P2RY1 PBK PBRM1 PCDHB16 PCDHGB7 PCF11 PCK2 PCM1 PCSK6 PDCD10 PDE3B PDE7A PDLIM5 PDS5B PEAK1
PELI2 PEX12 PFAS PGR PHACTR2 PHIP PHKA1 PHKB PHLPP2 PHTF1 PICALM PIGL PIGM PIK3CA PIP4K2A PIR PITRM1 PKP4 PLEKHM3 PLPP3 PMAIP1 PMM2 PODXL POF1B POLR3G
POTEC POTEM POU2F1 POU3F3 PPA2 PPCDC PPM1K PPP1R15B PPP2R2D PRC1 PRCD PRELP PRICKLE4 PRKAR2B PRKDC PRPF3 PRPF38B PRPF39 PRRC2B PSMD1 PSMD14 PSME4 PSMG4 PTPDC1 PUM3
PUS10 PXK PYROXD1 QNG1 R3HDM2 RAB11FIP1 RAB27A RAB33B RAB3C RAB40AL RABGAP1 RABGAP1L RAD21 RAD51C RALGAPA1 RAPGEF2 RASGRP1 RB1CC1 RBL1 RBM11 RBM12B RBM14-RBM4 RBM20 RBM26 RBM45
RC3H1 RC3H2 RDH10 RDH8 RECQL REEP1 REEP4 REL RELN REV3L RFC3 RFX3 RGMB RGS17 RHBDD3 RHOBTB3 RIDA RIMBP2 RLIM RMC1 RNASEH1 RNF123 RNF217 RNF24 RNFT2
RNGTT ROBO2 ROCK2 RPF2 RPP40 RPRD1B RPS6KC1 RPTOR RREB1 RRP12 RSRC2 RTTN RUMY1 RUMY2 RUMY3 RUMY4 SACS SAMD8 SAMSN1 SASS6 SBDS SBF2 SCAF4 SCAI SCAND3
SCG3 SCGB2B2 SCUBE3 SDSL SEC14L3 SEC61G SECISBP2L SEL1L3 SELENOI SEM1 SEPSECS SERPINI1 SERTAD2 SESN3 SETD7 SFMBT2 SGPL1 SGSH SGSM3 SH2D4A SH3BGRL2 SH3GL3 SHCBP1 SHTN1 SIX3
SKA1 SKA2 SKIDA1 SLC12A6 SLC1A4 SLC22A23 SLC25A28 SLC25A51 SLC2A1 SLC2A12 SLC2A8 SLC30A10 SLC31A1 SLC35D1 SLC36A1 SLC38A1 SLC40A1 SLC48A1 SLC4A7 SLC6A20 SLC7A1 SLC7A11 SLC7A5 SLC9B2 SLIT2
SLX4 SLX4IP SMAP2 SMARCA2 SMARCAD1 SMC3 SMC4 SMC6 SMCHD1 SMIM10L1 SMIM19 SNAPC3 SNRNP48 SNRPA SNX13 SNX25 SOCS1 SOX5 SOX6 SPACA5 SPAG5 SPAG6 SPATA31C2 SPATA33 SPC25
SPDL1 SPDYE17 SPEF1 SPIB SPMIP3 SPTA1 SPTB SPTBN1 SRD5A3 SRXN1 SSX1 STARD9 STC2 STK24 STK32C STON2 STRBP STS STX1B STYK1 SULT1B1 SUPT3H SVIP SYNCRIP SYNE2
SYNGAP1 SYNPO SYP SYT12 TADA2A TAF15 TAF1A TAF3 TAOK3 TATDN1 TBC1D19 TBC1D5 TBK1 TBPL2 TBXAS1 TCAF2 TCF7L2 TCHP TDP2 TEAD1 TEC TENT5C TET2 TET3 TEX36
TF TFPI TGFB3 TGFBR3 TGIF2LX THAP2 THAP6 THOC1 THRB TIGD1 TIGD7 TLE4 TLK1 TLR6 TM4SF19 TMED8 TMEM116 TMEM161A TMEM209 TMEM245 TMEM268 TMEM45A TMEM68 TMOD1 TMOD2
TMPRSS11F TMTC3 TMTC4 TMX3 TNFRSF21 TNKS TNPO1 TNPO3 TNRC6A TNRC6B TNRC6C TOP1 TOR1AIP2 TRA2A TRAK2 TRAPPC11 TRIB1 TRIM14 TRIM52 TRIM66 TRIO TRMT11 TRPA1 TRPS1 TSC22D2
TSEN15 TSGA10 TSPYL4 TTBK2 TTC19 TTC21B TTC32 TTC34 TTC36 TTK TTL TUBE1 TUFT1 TULP4 TVP23C-CDRT4 TXN2 TXNIP TXNL4B TXNRD1 UBA6 UBE2H UBE2T UBE4B UBL4A UBR3
UBR5 UBXN7 UCHL5 UCP2 UFM1 UGT8 ULBP1 UNKL USP12 USP13 USP25 USP34 USP37 USP4 USP47 VAMP1 VAMP2 VAPB VARS2 VMP1 VPS13B VPS45 VSIG10L VSIG2 WDFY3
WDR41 XKR7 XPO6 XRCC2 XYLB YBX3 YES1 YTHDC1 ZBTB10 ZBTB43 ZC3H11A ZC3H6 ZDHHC21 ZEB2 ZFAND1 ZFAND5 ZFC3H1 ZFHX3 ZFP69B ZFPM2 ZKSCAN2 ZKSCAN3 ZKSCAN8 ZNF101 ZNF107
ZNF121 ZNF141 ZNF154 ZNF160 ZNF227 ZNF25 ZNF28 ZNF280C ZNF283 ZNF333 ZNF33A ZNF37A ZNF397 ZNF419 ZNF420 ZNF430 ZNF441 ZNF442 ZNF45 ZNF469 ZNF483 ZNF525 ZNF530 ZNF549 ZNF551
ZNF589 ZNF596 ZNF615 ZNF697 ZNF717 ZNF726 ZNF746 ZNF749 ZNF761 ZNF764 ZNF776 ZNF789 ZNF808 ZNF814 ZNF845 ZNF850 ZNF888 ZNF91 ZNG1B ZNG1C ZNG1E ZNHIT6 ZRANB1 ZSCAN26 ZSCAN9
ZWINT

Down-regulated or lower (395):
SFXN3, TAMALIN, PLXNA1, LIMD2, CD22, ZFP36L2, LPAR5, MANBA, PITPNM1, GATA2, NCKAP5L, SPI1, CYFIP2, ZNF395, ZNF563, CD24, CC2D2A, ORAI2, EFNA1, ISG15, FBH1, TRAF4, C11orf21, ZNF648, DIRAS3,
WAS, TMEM50B, NAA11, NTRK1, SLC44A2, IER2, PCBP4, SEMA7A, OBSCN, RRS1, SOX18, HIP1, RCOR2, BTBD2, LPCAT4, NIBAN2, UBA3, PNRC1, AGRN, SELPLG, GIT1, MSTO1, C3AR1, PTPMT1, PTP4A3,
TNNI3, DAPK3, TMEM223, ZNF579, SPRR2D, ARHGAP22, RAD9A, C3, ZNF467, SETX, EXOSC6, PLPPR3, LAMP1, NPAS1, ATG2A, PBX2, ZNF385A, DNAH1, HNRNPA0, PDIA3, ZFP92, SORBS3, ISYNA1, VASN, HSPA6,
DOK4, RASSF3, CHPF, AKAP1, CAMSAP3, GZF1, CSF1, PTPN23, VEGFB, KDELR3, MEIS3, CDT1, IRF2BP2, CHKA, EXOC3L2, SDF2L1, DHRS4L2, S1PR5, PLXNB2, SLC13A3, PACSIN1, KLK1, ITIH5, RAC2, CHST12,
CNN2, CBX2, LRP5, RASGRP2, RIPOR1, ABCA2, KCNN4, ADGRE2, ACVRL1, CERCAM, SAFB2, CABLES2, ENTHD1, PPP1R9B, MFAP4, SLC6A16, ARRDC2, PIK3CG, MIS12, P2RX1, FOXRED2, F2RL3, CCDC8, DHRS4, RASGRP4,
GRN, MLEC, MMP15, AP5B1, WSCD2, CBX8, ERBB3, LRRC4B, SACK1H, SHFL, SYT3, ABCC10, NUPR1, ACP5, ARHGEF6, CLIP2, SERPINH1, BATF2, CALR, DDR1, RPL22L1, ATP2A3, KLHDC7B, SOX12, PLEKHA4,
FCGR2B, PDIA6, CHST3, SIGLEC6, OGFR, VSIR, JUP, C11orf24, PRICKLE3, KIT, PPM1N, RBM38, TGFB1, CRB2, GSN, GBGT1, KIFC3, NFATC3, TTYH3, LSR, APOBR, TRANK1, CBX4, ANKRD33, DNAJB2,
BCL6B, CDK9, SELENON, ADAT3, STARD3, ITPR3, DOCK2, ARAP1, ERAP1, TNS2, WASHC2C, CREB3L4, SYNGR1, PLEKHA2, ST3GAL1, GPRC5C, SLC8B1, PTGS1, LDLRAP1, CSKMT, SGCG, FOXH1, PHETA1, CIAO1, AP3D1,
PYGL, MANF, DOK3, AMHR2, ZMYM3, KLHL22, DDX46, CDKN1C, LYL1, DDAH2, NRROS, SHARPIN, PARP9, VWA1, TSEN54, LDHD, EIF5, NCOR2, FDXR, PTGDS, CD83, GRIK1, FRAT2, STARD4, CORO1A,
CORO1B, GLIS2, MUC1, NAV1, LAPTM5, HSPA5, ZNF629, KISS1R, HPS1, MYO1F, U2AF1, CCDC116, SUPT5H, GPR32, TRIM50, POLD4, NYNRIN, ZNF318, GORASP1, TP53INP1, SLC6A19, ACAA1, RNF138, CLPTM1L, TRIM7,
UBAP2L, EEF1A2, ACD, TOP1MT, TMC6, TRIM25, BAIAP2, MTFR1L, MAP3K11, IL32, PATL1, PEX6, SAFB, MOGAT3, CRELD2, NHSL3, MAP1S, EMD, NOTCH1, HS1BP3, FBXO2, ANPEP, RUSC1, VANGL2, TNXB,
NHERF1, MS4A3, AMIGO2, ANXA6, PLCB2, LRRC61, AIF1L, MYADM, ZNF93, CAVIN1, DDX3X, MAVS, TSTD1, FBXO17, PCSK9, WASHC2A, ORAI3, SCARF2, SCAF1, XPC, DNAJB11, SEMA6B, PNKD, ITGAM, GRAMD1A,
ZCCHC24, SPAM1, KCNH2, EHMT2, MYRF, TRIM8, IGFBP4, NHERF2, HSP90B1, TPST2, HKDC1, STING1, RILPL1, ZNRF1, FAM171A1, DGAT1, RCSD1, P2RX7, MTCL2, OSBP2, ZMIZ1, SLC38A12, IQCE, SH2D2A, APOE,
ARRDC1, PDIA4, TLE2, OTUD1, DVL3, GPSM1, ACTR1B, IQSEC1, LPCAT1, FAM78A, DLK1, COL6A3, ACAP1, ANKLE1, GALNS, RANGAP1, RGS19, ST8SIA6, SH2D3C, PTPRS, TUBB4A, GMPR, ARHGAP45, CRAT, MKNK1,
TCN1, GM2A, WT1, TMEM87A, TCF7L1, SAP30BP, WDR6, FNDC10, IL17RA, FLYWCH2, GDF11, REPIN1, ZNF865, HSF1, MTMR4, KLF13, FASN, CCDC85B, SLC18A2, RIPK1, SIPA1, USH1G, TMEM250, HYOU1, EMID1,
TTC17, SPTBN4, RETREG3, SYVN1, GIPC3, ZBTB7A, EPB41L1, DIRAS1, GET4, PYCARD, PDLIM7, PALM, PATZ1, MUC3B, TBC1D10C, WDR81, FPR3, INPP5J, ASPNAT, MINDY4

Set: GSE131649 4 V 11 HEMIN HUMAN
Study: GSE131649
